Organism: Homo sapiens
Source: Enrichr library LINCS L1000 Chem Pert
Set type: genes differentially expressed after treatment with a drug or compound
Resource: https://clue.io/

Up-regulated or higher (106):
BEST2, P4HA2, DNAH6, FGA, TMCO1, GCFC2, PRCP, HLA-DMA, PRSS53, APPBP2, ATP1A1, RECK, DDB2, NPM1, DST, ZNF586, HACD3, SIRT3, CXCL11, EIF2B3, IL6ST, GSTA3, L1CAM, GNB5, C11orf71,
ATP2B2, GOLGA1, CCDC59, BCL7C, OPRM1, PHGDH, NOTCH1, STK10, MAPKAPK2, CXCR6, CAMK2B, GRIK5, PTPN21, APOE, WSB1, HTR1B, CAMKK2, ANK1, CCR1, EI24, PPP6R1, PLCB3, PNP, EZH1, FOXC2,
KCNN1, PRKCQ, DCUN1D4, CA12, DTL, AURKB, NASP, IDH2, CCDC6, LAMB4, IL4R, GAPDH, HIGD1B, CACNA1I, EGFR, ETV2, WASHC3, GNAI3, ANKRA2, CRISP1, ARHGAP28, PRKAR1A, PPP1R16B, NOP16, EZR,
SPAG7, COQ2, OTUB1, C4BPA, EMG1, BFSP2, POGLUT2, CCND2, EXOG, ADH5, AGO2, ATP2B1, CEP104, AHCYL2, SKP1, CLEC4A, LSM14A, ABI2, MAP3K4, SKIC2, RSU1, ALG13, ARID1A, BAX, RAD50,
CREBBP, ALDOB, ARF3, PSMD9, TAF1A, ODR4

Down-regulated or lower (129):
ABCC6 ABHD2 ACSBG1 ACSL5 AFF1 AGBL3 AKR1C1 AKR7A3 AKT1 ALDH6A1 ALDOA ALMS1 ALX3 AMD1 ANKHD1 APEH ARF1 ARHGEF7 ARID5A ATOX1 ATP2A3 ATP5MG ATP6V1D ATRX B3GALT1
BNC2 C19orf53 CABIN1 CACFD1 CAPN2 CAPZB CASP10 CASP3 CCL5 CCNH CCT5 CDHR1 CDKN2D CEP97 CETN3 CISD1 CLCA1 CLIC3 CLK4 CLU CNPPD1 COL6A1 CR2 CRISP3 CRK
CROCC CTTN CYP1A1 CYP2A7P1 DGKA DHDDS DMAC2 DPP6 DSP DYRK1B EDA EED EFCAB14 EFHD1 ELK4 EPM2A EPRS1 EPS8L2 ETHE1 EXOC6B EXTL3 FABP7 FBLN2 FBXO11 FCGR2C
FERMT2 FEV FGFR2 GNA11 GOSR2 GPR161 GUF1 GZMA HGF HILPDA HNRNPH2 HNRNPH3 ICA1 IGF2R IGSF3 ITGA10 JADE2 KANSL1L KLHL27 LINC00652 MBNL2 MFNG MSH6 MYBL2 NALF2
NNT NR2C2 NR2E1 NR2E3 NUDT2 NUP133 PAPPA2 PLEKHH3 PPP1CA PRKACA PROS1 PVALB PVR RBM6 RFX5 RPL39L SEC61A2 SHB SMNDC1 SNTB2 SPTAN1 TMEM165 TMEM242 TPD52L2 TRAPPC6A
UBE3B UBE3C VPS72 ZMYM2

Set: CPC014 VCAP 24H-BRD-K01436366-10.0
